Resting Peripheral-Blood Nk Counterparts GSE128696 1
Homo sapiens, Enrichr library RNAseq Automatic GEO Signatures Human

Study: GSE128696
Set type: genes differentially expressed between conditions of a GEO RNA-seq study

Up-regulated or higher (250):
ZFP36, RNF139, AXIN1, PTPN12, SLC16A6, SRSF5, BCL6, VCPIP1, PDZD4, CTD-3088G3.8, CTB-133G6.1, COL13A1, ZNF256, ARHGEF25, RYK, HBA2, RP11-29H23.5, TCEAL4, SHE, TMEM63A, LRRC43, ZBED3, SBK1, MSRB3, ABC13-47488600E17.1,
ZBTB18, AFF3, TULP4, NDRG2, S1PR5, UBL3, PRSS23, DDIT4, KRT72, ZSCAN18, TOB1, AC240274.1, WHAMMP3, RAB5IF, SARDH, SCML1, EPHX1, SLC25A37, TTC28, CFAP46, MIDN, KLF12, TLE2, VAV3, GPRASP1,
CHST2, ZMAT1, ZNF628, ANKS6, NXF1, SYNE2, TTC38, DUSP2, FAM53B, LPP, CELSR1, ZEB2, JAZF1, TSC22D1, ITPRIP, PLXNA2, MPP7, CDHR3, THRA, ZNF551, CAPN5, PTK7, PDE2A, PPM1L, ARSG,
ZNF276, NCKAP1, AGAP1, NUAK2, PHC1, PLAC8, LLGL2, C1orf21, BEX2, SLC41A1, PRR7, FAM238A, ARHGEF28, WHAMMP2, SGK3, DTX1, CAMK2N1, PLPPR2, DDX5, ZNF394, BBS2, SSH2, MIB2, CYTH3, FOXK1,
TCEAL3, PRR29, AMIGO1, FOSL2, ZNF844, BTN3A1, SPTSSB, SH3BP4, COL6A2, GATA2, TENT5A, AMOT, BNC2, WWC2, RAP1GAP2, IGHG2, RALGPS2, DUSP1, KLHL3, PGAP3, FCHO2, BEND5, EFHD2, RAVER2, HDAC4,
NEIL1, FGFBP2, GSAP, FZD4, MAGEE1, MMP23B, CTIF, ARHGAP26, GRM2, IL7R, LGR6, TCF7, NUAK1, ZFP36L2, ABHD17A, ATXN7L1, AGPAT4, SH3YL1, ZNF14, KRT2, STIMATE-MUSTN1, ARHGAP12, APBA2, ARB2A, ELF2,
SLC1A7, FCGR2C, CD7, KLF3, TRAF6, C1orf174, ARVCF, RTL6, PADI6, TNRC6B, PLK2, ENC1, PTGDS, ZNF516, EBF4, OSBPL5, KLF7, KIFC3, ZNF618, NCKAP5L, ADGRB2, GZMM, DLEC1, KRT73, SELP,
SVIL, SLC15A4, ZNF521, RIMKLB, FBLN2, JUNB, CYBA, CACNA2D2, GK5, MCF2, SELL, SYNE1, MYBL1, ADGRG1, CARNS1, TGFA, RASGRP2, SERTAD3, UST, HGSNAT, MAN2C1, KLRF1, SPON2, CEP78, IER2,
FRMPD3, DNMBP, PLEKHG3, EIF1, CLK1, HAPSTR1, ATP1A3, CTSO, CDC42BPG, ZNF853, TMCC3, DBNDD2, RAB11FIP4, LTBP4, AMY2B, ITGA6, STK38, SGSM1, PIAS2, ERBIN, LINGO2, KLHL29, PRKCE, PNRC1, PRKAG2,
TFDP2, TANC2, SSX2IP, PI16, CD160, RASA3, ZNF239, RGS2, ADAMTS10, MYLIP, CUX1, LITAF, KIF13A, IRS2, AGTPBP1, CDK18, ADGRL1, FCRL6, PHLDB2, AVPI1, IGHA2, MTSS1, LRRN2, ZAP70, NEIL2

Down-regulated or lower (250):
AACS, ABCB6, ABTB2, AC011043.1, ADAM19, ADCY3, AFAP1L2, AIFM2, ANTXR2, ARHGAP11A, ARHGAP11B, ARL6IP1, ASB2, ASF1A, ASPM, ATP8B4, AURKA, AURKB, BAX, BBS12, BIRC5, BMAL2, BUB1, C12orf75, C21orf58,
CAB39, CARMIL2, CASP6, CAVIN3, CCDC150, CCL5, CCNA2, CCNB1, CCNB2, CCND2, CCNF, CCR2, CCR5, CCR6, CD40LG, CD70, CD80, CD81, CD82, CD96, CDC20, CDC25C, CDCA2, CDCA3, CDCA8,
CDK1, CDK6, CDKN2A, CDKN2C, CDKN3, CENPA, CENPE, CENPF, CEP170B, CHAC2, CIP2A, CISH, CKAP2L, CKAP5, CKS2, COL9A2, CPOX, CRIM1, CXCR6, DAPK2, DBF4B, DEGS1, DEPDC1, DEPDC1B, DIAPH3,
DNA2, DNAJC6, DNPH1, DONSON, DPF3, DPP4, DYRK3, ECT2, ELOVL6, ENTPD1, EOMES, ERI1, ERI2, ERO1A, ESCO2, ESPL1, EVA1B, FAM3C, FAS, FDXR, FILIP1L, FOXM1, FRMD4B, FUCA1, GCLM,
GGT1, GLO1, GPR15, GPR171, GPR68, GPSM2, GSTP1, GTSE1, GYG1, GZMK, H2AX, HJURP, HMGB2, HMGB3, HMMR, HMSD, HNRNPLL, HSD3B7, HSPA1A, HYAL3, HYCC1, IKBIP, IL2RA, IL32, INCENP,
IQGAP3, ITGA1, ITGA2, ITPRIPL2, KCNA2, KCNK5, KIAA0408, KIF11, KIF14, KIF18A, KIF18B, KIF20A, KIF23, KIF2C, KNL1, KNSTRN, LAPTM4B, LINC02694, LPAR6, LTB, MAD2L1, MAMLD1, MCOLN2, MDFIC, MELK,
MGAT3, MGME1, MMP25, MTCL3, MTFR2, MYB, MZB1, NCAM1, NCAPG, NCAPG2, NCAPH, NCR2, NDC80, NDFIP2, NECTIN3, NEK2, NFE2L3, NQO1, NSD2, NTRK2, NUF2, NUSAP1, OCIAD2, P4HA2, PBK,
PELO, PERP, PHLDA1, PHLDA3, PIK3CD, PLK1, POGLUT2, POLH, PRC1, PRDM8, PRKCA, PROB1, PRR11, PSMB5, PTPN7, PTTG1, RAB33A, RACGAP1, RBPJ, RDX, RNF145, RNF157, RNF207, RNF34, RP11-382A20.3,
RPL38P4, RRM1, RUMY1, RUMY2, RUMY3, SAP30, SAPCD2, SDC4, SEL1L3, SEPTIN8, SFXN1, SGO1, SGO2, SHCBP1, SHROOM1, SIX1, SKA1, SKA2, SLC1A5, SLC25A40, SLC27A2, SLC7A11, SOS1, SPAG1, SPC25,
SPDL1, STAP1, STIL, STX3, STYK1, TACC3, TANK, TBC1D2B, TEX30, TMEM200A, TP73, TPGS2, TPX2, TRAIP, TTF2, TTK, TUBG1, TXN, TXNRD1, UBE2C, UBE2S, UBE2T, WDR76, YWHAG, ZC3H12C
